# CRCGN010_HEPG2_24H:O21

Organism: Homo sapiens
Source: Harmonizome dataset Carcinogenome Chemical Perturbation Carcinogenicity Signatures
Set type: small molecule perturbation
Association: gene-small molecule perturbation associations by differential expression of gene following small molecule perturbation
Measurement: gene expression by L1000 assay

thiram 9.9 um perturbation at 24 h in HEPG2 (Carcinogenome)

Increased expression (30):
- CXCL2 (C-X-C motif chemokine ligand 2)
- NOTCH1 (notch receptor 1)
- MEF2C (myocyte enhancer factor 2C)
- UBQLN2 (ubiquilin 2)
- CSK (C-terminal Src kinase)
- PNKP (polynucleotide kinase 3'-phosphatase)
- POLE2 (DNA polymerase epsilon 2, accessory subunit)
- CDPF1 (cysteine rich DPF motif domain containing 1)
- LPAR2 (lysophosphatidic acid receptor 2)
- CCNF (cyclin F)
- CIAO3 (cytosolic iron-sulfur assembly component 3)
- NOSIP (nitric oxide synthase interacting protein)
- P4HTM (prolyl 4-hydroxylase, transmembrane)
- MNAT1 (MNAT1 component of CDK activating kinase)
- CCL2 (C-C motif chemokine ligand 2)
- CNPY3 (canopy FGF signaling regulator 3)
- EVL (Enah/Vasp-like)
- HERC6 (HECT and RLD domain containing E3 ubiquitin protein ligase family member 6)
- MLLT11 (MLLT11 transcription factor 7 cofactor)
- GFOD1 (Gfo/Idh/MocA-like oxidoreductase domain containing 1)
- HLA-DRA (major histocompatibility complex, class II, DR alpha)
- RRS1 (regulator of ribosome synthesis 1)
- KIFBP (kinesin family binding protein)
- CGRRF1 (cell growth regulator with ring finger domain 1)
- TRIM22 (tripartite motif containing 22)
- SATB1 (SATB homeobox 1)
- ABCC5 (ATP binding cassette subfamily C member 5)
- TUBB6 (tubulin beta 6 class V)
- DIPK1A (divergent protein kinase domain 1A)
- HLA-DMA (major histocompatibility complex, class II, DM alpha)

Decreased expression (38):
- CCNB2 (cyclin B2)
- HERPUD1 (homocysteine inducible ER protein with ubiquitin like domain 1)
- LDHD (lactate dehydrogenase D)
- NCK1 (NCK adaptor protein 1)
- TCTN1 (tectonic family member 1)
- GNAS (GNAS complex locus)
- ADI1 (acireductone dioxygenase 1)
- SLC7A5 (solute carrier family 7 member 5)
- NT5DC2 (5'-nucleotidase domain containing 2)
- ITGAE (integrin subunit alpha E)
- IARS2 (isoleucyl-tRNA synthetase 2, mitochondrial)
- ZNF586 (zinc finger protein 586)
- IDH1 (isocitrate dehydrogenase (NADP(+)) 1)
- FGFR4 (fibroblast growth factor receptor 4)
- PRPF4 (pre-mRNA splicing tri-snRNP complex factor PRPF4)
- ZDHHC6 (zDHHC palmitoyltransferase 6)
- ST6GALNAC2 (ST6 N-acetylgalactosaminide alpha-2,6-sialyltransferase 2)
- SOAT2 (sterol O-acyltransferase 2)
- THAP11 (THAP domain containing 11)
- PEG10 (paternally expressed 10)
- CDKN1B (cyclin dependent kinase inhibitor 1B)
- ERO1A (endoplasmic reticulum oxidoreductase 1 alpha)
- STX4 (syntaxin 4)
- HSD17B11 (hydroxysteroid 17-beta dehydrogenase 11)
- MAP4K4 (mitogen-activated protein kinase kinase kinase kinase 4)
- NRIP1 (nuclear receptor interacting protein 1)
- MTFR1 (mitochondrial fission regulator 1)
- AVPI1 (arginine vasopressin induced 1)
- ALDOC (aldolase, fructose-bisphosphate C)
- PDZD2 (PDZ domain containing 2)
- ABCF3 (ATP binding cassette subfamily F member 3)
- PGM1 (phosphoglucomutase 1)
- USP6NL (USP6 N-terminal like)
- PECR (peroxisomal trans-2-enoyl-CoA reductase)
- ABCB6 (ATP binding cassette subfamily B member 6 (LAN blood group))
- DFFB (DNA fragmentation factor subunit beta)
- DDX3Y (DEAD-box helicase 3 Y-linked)
- TMPRSS11E (transmembrane serine protease 11E)
